# CPC018 HT29 6H-ch 55-10.0

Organism: Homo sapiens
Source: Enrichr library LINCS L1000 Chem Pert
Set type: genes differentially expressed after treatment with a drug or compound
Resource: https://clue.io/

Up-regulated or higher (33):
- ADCYAP1 (adenylate cyclase activating polypeptide 1)
- ALDOB (aldolase, fructose-bisphosphate B)
- ANXA2P1 (annexin A2 pseudogene 1)
- AOX1 (aldehyde oxidase 1)
- BSPRY (B-box and SPRY domain containing)
- BTN3A3 (butyrophilin subfamily 3 member A3)
- CACNA1I (calcium voltage-gated channel subunit alpha1 I)
- CFH (complement factor H)
- CRB1 (crumbs cell polarity complex component 1)
- DICER1 (dicer 1, ribonuclease III)
- DPM2 (dolichyl-phosphate mannosyltransferase subunit 2, regulatory)
- DTL (denticleless E3 ubiquitin protein ligase adapter)
- ERLIN1 (ER lipid raft associated 1)
- ESR1 (estrogen receptor 1)
- GOSR2 (golgi SNAP receptor complex member 2)
- HDC (histidine decarboxylase)
- HSP90B1 (heat shock protein 90 beta family member 1)
- HSPH1 (heat shock protein family H (Hsp110) member 1)
- IGHM (immunoglobulin heavy constant mu)
- INF2 (inverted formin 2)
- ING1 (inhibitor of growth family member 1)
- KLHL21 (kelch like family member 21)
- PHGDH (phosphoglycerate dehydrogenase)
- POLD4 (DNA polymerase delta 4, accessory subunit)
- POLG2 (DNA polymerase gamma 2, accessory subunit)
- PPP1R14B (protein phosphatase 1 regulatory inhibitor subunit 14B)
- RITA1 (RBPJ interacting and tubulin associated 1)
- SMC1A (structural maintenance of chromosomes 1A)
- SYNGR3 (synaptogyrin 3)
- TMCO1 (transmembrane and coiled-coil domains 1)
- TP53BP1 (tumor protein p53 binding protein 1)
- TWF2 (twinfilin actin binding protein 2)
- ZNF586 (zinc finger protein 586)

Down-regulated or lower (10):
MSX1 CFAP68 PPP6R1 LRPAP1 EFCAB11 CHIC2 PWP1 ARID3B GFPT1 DYRK1B
